FDPS
Homo sapiens, Harmonizome dataset LINCS L1000 CMAP CRISPR Knockout Consensus Signatures

farnesyl diphosphate synthase. This gene encodes an enzyme that catalyzes the production of geranyl pyrophosphate and farnesyl pyrophosphate from isopentenyl pyrophosphate and dimethylallyl pyrophosphate. The resulting product, farnesyl pyrophosphate, is a key intermediate in cholesterol and sterol biosynthesis, a substrate for protein farnesylation and geranylgeranylation, and a ligand or agonist for certain hormone receptors and growth receptors. Drugs that inhibit this enzyme prevent the post-translational modifications of small GTPases and have been used to treat diseases related to bone resorption. Multiple pseudogenes have been found on chromosomes 1, 7, 14, 15, 21 and X. Multiple transcript variants encoding different isoforms have been found for this gene.[provided by RefSeq, Oct 2008] (NCBI Entrez Gene Database, 2224)

Link: https://ncbi.nlm.nih.gov/gene/2224
Set type: gene perturbation
Association: gene-gene associations by differential expression of gene A following perturbation of gene B
Measurement: gene expression by L1000 assay

Increased expression (250):
RPS4Y1, CXCL14, EIF1AY, TSPAN13, HILPDA, MEF2C, KDM5D, GJA1, SPINT2, JCHAIN, VEGFA, PROM1, GPX3, PDGFA, SLC6A8, LXN, HOPX, NRGN, CDH1, NDRG1, BNIP3, NEBL, AQP1, CXCR4, ARMCX6,
MMP1, SERPINI1, BLNK, MT1G, PPP1R3C, TBX2, ACKR3, DMBT1, TXNDC9, SELENOP, SFTPB, GPNMB, ADAMTS1, DNTT, CA2, PLOD2, MT1H, FAM162A, TFF1, COX7A2L, GATA3, EEF1A2, EPCAM, BTK, TUBB6,
MLEC, MAOA, MT1HL1, XBP1, TNNT1, MT1F, STX7, FBN2, LYL1, SPARCL1, SFTPA2, CD200, MS4A1, PIP5K1B, MT2A, RUBCNL, ZNF91, SRPRB, SLC25A36, IGFBP5, DNAJA3, LMO3, SAP18, DHDDS, NRCAM,
LPCAT1, KRT19, TUBA1A, SDC1, CADM1, GTF3A, A2M, ZFP36L2, ZW10, PYCR1, GLA, SLC7A1, AK4, SDC4, TRAPPC3, SUB1, DDIT4, SH3YL1, MAPT, EIF4B, PRKCQ, COG5, FAM3C, MT1X, GPC4,
SEMA5A, NUP85, TSPAN7, MT1E, HLA-DOB, DDX3Y, SACS, NUP107, HK2, CHEK2, JUP, PFDN5, SCD5, KRT8, DNAJB9, FASN, TPSAB1, LCP1, GSTM3, GATD3, ISOC1, BCAS3, GLO1, HDDC2, TLCD3A,
BNIP3L, SLC15A2, KRT18, SLC3A1, RNH1, TBC1D9B, EIF3L, RGS5, PFKP, ANXA4, KRT20, SFTPC, AMD1, RPS6KA1, EIF5A, IRF8, CD86, ZNF85, KDM3A, PCNA, SPARC, TMEM45A, MYBPC1, PRUNE2, KRT7,
PCSK1N, FHL1, ST13, FCN3, DDX1, RLIG1, POLR2H, SIDT2, NCAM1, FGF9, DEPP1, CRNKL1, HMGN4, BEX1, PCP4, C14orf132, SLC25A38, SNHG32, EAF2, KIF1A, RPS5, SMAGP, RADX, GALNT14, HERPUD1,
LTA4H, STK39, GOLPH3L, SNX5, TRIM37, ANKRD46, SPINK2, COL4A3, BCL11A, ERBB2, USO1, AKR1A1, TSLIG3A, SSR3, BEND5, CAND1, H2AZ2, GSAP, SRSF5, CP, ZNF443, HLA-DPA1, EPS15, STC2, RAD51C,
PSMA5, SNAP25, PDK1, NOP53, TIMM22, HLA-E, GINS1, CAMK2B, GDI2, PRR7, BUB3, PKP4, TMEM214, CBFA2T3, AOC1, MTHFD2, HIGD1A, GOLGA8H, SLC2A1, AKR1C3, ACAA2, COX6B1, POSTN, XYLT1, ZMIZ2,
CHMP2B, FOS, CLCA1, CREBL2, RBM8A, EMX2, LRP4, DCXR, PRAME, RUNX1, PREPL, PTGER4, MYL11, VSNL1, CD164, RETREG1, OPHN1, SATB2, UFM1, NNMT, CCL18, PJA2, ARNT2, PAPSS2, SPINK4

Decreased expression (249):
XIC, HSPA1A, RELB, CES1, TM4SF1, IARS2, ARID4A, LRIG1, CCN2, IKBKE, PEG10, TNFAIP2, MAGEA3, SORBS2, ALDH1A1, GATM, EPHX1, NIBAN1, MDK, IFI44L, DKK1, RNPEP, PIR, KIF14, CNIH4,
IL6ST, HEATR1, ANPEP, CENPF, HTR2B, MX1, PTGES, NEK2, GOLT1B, ITGA6, GALNT2, SFRP4, IER5, LCN2, DEFB1, IFIT1, ZNF281, IPO9, ANO1, SPR, CDC42EP4, ALDH2, OAS3, S100A2, KLK10,
SFRP1, SMAD7, LGALS8, BIK, FZD6, RAPGEF5, NT5E, IFI44, SSX1, ALDH3A1, SLC1A3, INAVA, SNAI2, CRIP1, KLK6, GASK1B, RRP15, FH, TLR5, THBS1, PBK, MMD, SLC30A1, PNMA1, SCCPDH,
MAGEA1, CXCL8, TMEM185B, RUNX3, TGFBI, KLK11, SGCE, CACYBP, CSRP1, DHRS3, LY6D, TTR, LAPTM4B, HOXC6, RCOR3, ORM1, EFEMP1, TBC1D8, PID1, GSTA1, KRT13, HP, FLNA, AQP3, SERPINB3,
SNRPE, MAOB, PRKCA, SERPINB4, ARHGEF40, AZGP1, IGFBP4, FPGS, DPYD, HNMT, ISLR, DDX11, ANKS1B, ALDH1A3, GABRP, COL10A1, RBPMS, ITK, HPSE, SPP1, EGLN1, CASP10, WDR26, RAB3GAP2, DEGS1,
IRS2, ALB, ZKSCAN1, MUC16, FABP4, TPPP3, NFATC3, SH3TC1, EIF1AX, PHLDA1, OGFRL1, TGFB1I1, IL6R, PENK, AK1, SLC43A3, PLPP2, CCNA2, KLF13, ANGEL2, MYRF, PPP1R13B, TRIB2, SGCB, ASPM,
FYB1, C1RL, SIGMAR1, SERPINA5, ADGRG2, ERO1B, RTN4, LYPD1, DUSP10, MARCKS, ADCY7, GAS1, ASS1, ACOT9, CALD1, KRAS, AOPEP, SRC, GAS6, CAMKK2, EGR3, ZBTB18, CEP350, PDZD2, CDC42EP3,
TCIRG1, GAREM1, DOCK10, NR2F1, SOCS6, HHAT, CDH11, FUT2, PPARG, PGC, TIMP2, CLEC2B, SMYD2, MAGEA12, PTPN13, CXCL10, APOH, CAVIN3, LAMC2, PLXNA2, PSCA, CDKN2C, MAPKAPK5, WT1, CD4,
RBMS1, CPD, CYP2B6, NID1, CHKA, CEP170, RAB4A, DBP, COL6A1, SLC38A6, ATP1B1, PER3, CXCL11, PPP4R3A, TFB2M, NUSAP1, ABHD6, ID2, NRIP1, PDLIM4, TAF1A, CRABP2, TRIM16, SPTBN1, NDN,
TBL1X, GREM1, IFI16, ZC3H11A, IL15, CCDC69, GOLM1, NVL, ZFX, NLGN4X, KLF2, PRKX, GSDME, FOXO1, CFB, GPR88, ITPKB, CXCL6, FBLN5, KRT5, CTSS, LAMC1, RIN2, IFIH1
